Gene list: CRCGN011_HEPG2_24H:F17
Species: Homo sapiens
Database: Harmonizome dataset Carcinogenome Chemical Perturbation Carcinogenicity Signatures
Description: xylene mixture (60% m-xylene, 9% o-xylene, 14% p-xylene, 17% ethylbenzene) 2.43 um perturbation at 24 h in HEPG2 (Carcinogenome)
Set type: small molecule perturbation
Association: gene-small molecule perturbation associations by differential expression of gene following small molecule perturbation
Measurement: gene expression by L1000 assay

Increased expression (75):
- GSTZ1 (glutathione S-transferase zeta 1)
- HERC6 (HECT and RLD domain containing E3 ubiquitin protein ligase family member 6)
- NR3C1 (nuclear receptor subfamily 3 group C member 1)
- NOTCH1 (notch receptor 1)
- UBQLN2 (ubiquilin 2)
- CARMIL1 (capping protein regulator and myosin 1 linker 1)
- CASP2 (caspase 2)
- STIMATE (STIM activating enhancer)
- CHMP6 (charged multivesicular body protein 6)
- SNAP25 (synaptosome associated protein 25)
- NUDT9 (nudix hydrolase 9)
- STK10 (serine/threonine kinase 10)
- ADRB2 (adrenoceptor beta 2)
- RAB21 (RAB21, member RAS oncogene family)
- KDM5A (lysine demethylase 5A)
- RRS1 (regulator of ribosome synthesis 1)
- NOL3 (nucleolar protein 3)
- GNAI1 (G protein subunit alpha i1)
- MAP7 (microtubule associated protein 7)
- PRR15L (proline rich 15 like)
- ABHD4 (abhydrolase domain containing 4, N-acyl phospholipase B)
- GFOD1 (Gfo/Idh/MocA-like oxidoreductase domain containing 1)
- CCNE2 (cyclin E2)
- IKBKE (inhibitor of nuclear factor kappa B kinase subunit epsilon)
- FZD7 (frizzled class receptor 7)
- TBXA2R (thromboxane A2 receptor)
- GPATCH8 (G-patch domain containing 8)
- CELA3B (chymotrypsin like elastase 3B)
- CTRB2 (chymotrypsinogen B2)
- DAPL1 (death associated protein like 1)
- SRC (SRC proto-oncogene, non-receptor tyrosine kinase)
- NFATC4 (nuclear factor of activated T cells 4)
- IKZF1 (IKAROS family zinc finger 1)
- GRB10 (growth factor receptor bound protein 10)
- CEBPZ (CCAAT enhancer binding protein zeta)
- SLC6A9 (solute carrier family 6 member 9)
- GBE1 (1,4-alpha-glucan branching enzyme 1)
- TESC (tescalcin)
- CBFA2T3 (CBFA2/RUNX1 partner transcriptional co-repressor 3)
- WASF3 (WASP family member 3)
- MANBA (mannosidase beta)
- GABRG2 (gamma-aminobutyric acid type A receptor subunit gamma2)
- GAL3ST4 (galactose-3-O-sulfotransferase 4)
- CELA3A (chymotrypsin like elastase 3A)
- MTA2 (metastasis associated 1 family member 2)
- TAF1 (TATA-box binding protein associated factor 1)
- TESK1 (testis associated actin remodelling kinase 1)
- DCUN1D4 (defective in cullin neddylation 1 domain containing 4)
- RARG (retinoic acid receptor gamma)
- PLEKHG5 (pleckstrin homology and RhoGEF domain containing G5)
- LCN2 (lipocalin 2)
- TMEM109 (transmembrane protein 109)
- REG3A (regenerating family member 3 alpha)
- HYDIN (HYDIN axonemal central pair apparatus protein)
- CD40 (CD40 molecule)
- ADCYAP1R1 (ADCYAP receptor type I)
- EFR3B (EFR3 homolog B)
- WDTC1 (WD and tetratricopeptide repeats 1)
- BMP4 (bone morphogenetic protein 4)
- TPSG1 (tryptase gamma 1)
- BCL11A (BCL11 transcription factor A)
- CLPS (colipase)
- SLC22A14 (solute carrier family 22 member 14)
- ARHGEF40 (Rho guanine nucleotide exchange factor 40)
- LMOD1 (leiomodin 1)
- HOXA4 (homeobox A4)
- SLC25A10 (solute carrier family 25 member 10)
- COQ6 (coenzyme Q6, monooxygenase)
- ADGRE5 (adhesion G protein-coupled receptor E5)
- TCTN2 (tectonic family member 2)
- CTRC (chymotrypsin C)
- AMHR2 (anti-Mullerian hormone receptor type 2)
- SERPINI1 (serpin family I member 1)
- NTSR2 (neurotensin receptor 2)
- EIF5AL1 (eukaryotic translation initiation factor 5A like 1)

Decreased expression (47):
CCNB2, CCNB1, LAP3, IARS2, NT5DC2, CASP3, MRPS2, ABL1, CDC20, TLCD3A, FGFR4, SLC7A5, WASHC4, GNA11, HMGCS1, PCNA, MAPK13, TARBP1, GADD45A, DUSP11, MTFR1, HEATR1, OXA1L, MAP4K4, SOAT2,
ARL5A, JPT1, ASAH1, TPST1, RNF167, SCAND1, NCKAP1, KLHDC2, CKM, CCT5, ARHGAP9, TNNT3, LIMA1, MS4A4A, MYL1, CSRP3, FAT4, PLGRKT, DOLK, RALA, CDC25B, MYL2
